Set: CCKAR
Species: Homo sapiens
Database: Harmonizome dataset LINCS L1000 CMAP CRISPR Knockout Consensus Signatures
Description: cholecystokinin A receptor. This gene encodes a G-protein coupled receptor that binds non-sulfated members of the cholecystokinin (CCK) family of peptide hormones. This receptor is a major physiologic mediator of pancreatic enzyme secretion and smooth muscle contraction of the gallbladder and stomach. In the central and peripheral nervous system this receptor regulates satiety and the release of beta-endorphin and dopamine. [provided by RefSeq, Jul 2008] (NCBI Entrez Gene Database, 886)
Link: https://ncbi.nlm.nih.gov/gene/886
Set type: gene perturbation
Association: gene-gene associations by differential expression of gene A following perturbation of gene B
Measurement: gene expression by L1000 assay

Increased expression (249):
HSPA1A, EPCAM, TGFBI, TM4SF1, HTRA1, S100A10, CXADR, HSPA6, ID3, HSPB1, CD9, LYN, XIC, EGR1, PLOD2, KRT18, VAV3, POSTN, SPR, SERPINA1, CEMIP, TCIM, CTSZ, CEACAM1, PERP,
GALNT3, CDK2AP1, HTATIP2, MYO1B, PHLDA2, HSPG2, MYOF, CCN3, CDH1, BAMBI, ANPEP, PDCD10, BIK, REG1A, HSPH1, TP53I3, KRT19, GDPD5, HDAC9, ESRP1, ME2, DNAJB6, LPAR6, AKR1C3, OLFM4,
ASAH1, SORT1, MAGEA3, ICA1, CKS2, COL15A1, LUM, DNAJC15, LGR5, CAST, VAMP7, EMP1, STX3, GPNMB, TFRC, MFSD1, SMAD7, SERPINH1, PCK1, RCBTB2, SPON1, MRPS30, ID1, MICAL2, CCL20,
GNAS, ANGPT1, FABP1, TBXA2R, CHIC2, HTR2B, PON2, PMEPA1, AMDHD2, SATB2, RAB32, FZD6, QPCT, STXBP6, NEDD9, HEPH, ATP6V1C1, LSR, SLC12A2, CTSD, DACH1, EXT1, ECM1, VAMP8, CD200,
DEPTOR, PPP1R15A, YWHAZ, DDX42, ANXA2P2, H2AC6, CLDN7, DNAJA1, SLC25A46, CLIC5, CFB, ACP5, MMP11, MT1E, NEU1, PGGHG, CORO1C, INHBA, AP1S2, CRYAB, C21orf91, TOX, CDKN1A, MOB4, GAB2,
ASPN, NPC2, L1CAM, VIL1, ZG16, SNX10, MLLT11, ACAA2, CADM1, GPA33, BMP4, MARCHF6, EIF5, TSC22D1, THBS1, OSBPL10, ZNF706, FKBP1A, SLC39A4, GRN, LEPROT, F2RL1, THBS2, SLC26A2, EVI2A,
PLAT, PLK2, PLXND1, PTP4A1, CUX1, ADCY1, CYP1B1, PDCD6, ATP1B3, GLA, MCM2, ST3GAL5, EPB41L4B, SGCE, SLC16A6, PIEZO2, CIDEC, TAX1BP3, DSP, PDGFA, ATP6V1E1, SPATS2L, ANXA4, CCNG2, MMP8,
PARP12, KIN, HPCAL1, TARS1, TNNT1, KLF6, ATP5F1C, EMX2, CSTB, CFI, ARPC1A, H1-2, HSPB8, TUBB2A, INPP4B, CYB5R4, MBD2, JUNB, TMEM126B, FNDC3B, TIMP2, CDA, ATP6V0E1, ARF3, AP1S1,
OCRL, ACP1, SPTSSA, HSP90AA1, NT5C3A, AHSA1, TIMM22, REG1B, SPINK1, FOSL2, CDKN1C, TRIB2, ATP10B, SERPINB1, CLTB, ZNF195, RND3, AGTR1, CCL2, SGK1, FN1, PHYH, MICA, GCNT3, GULP1,
SH3GLB1, BTG3, MECOM, MITF, CLDN3, PTPRO, GUCY1A1, DYNLL1, SAT1, GOLIM4, CA4, POLR2D, PFKP, NFE2, CYP17A1, PIK3C2A, GLS, SH3BP4, LHFPL2, MMP9, PSMB3, REG3A, SPINT2, MAGEA1

Decreased expression (250):
RPS4Y1, EIF1AY, ANXA6, PBX1, HACD3, SCGB2A2, CXCR4, COPS7A, NRN1, CFH, HSD11B1, AKAP8, APOD, TIMM17B, NELL2, CFD, NOVA1, BCHE, NTRK2, NUCKS1, IGFBP2, ITM2A, CDC20, JCHAIN, F13A1,
AQP3, GATM, USP7, PEG3, HSDL2, MAGED1, WNT5A, CXCL14, SPARC, ACAT2, CSTA, CBX5, KDM5D, PDE4B, PIP, HEATR1, DDX3Y, LAPTM5, UAP1, TLE4, PQBP1, CLU, PRKCB, HNRNPA3, HMGN5,
CLCA2, PLTP, LIMA1, ADO, NKX2-2, PKP1, IMPDH2, GAPDH, AUTS2, CD99, CCNF, KIT, DEGS1, SELENOP, C1R, ALOX15B, NIBAN1, BNIP3, CPVL, PTPRZ1, GAS1, NLGN4X, PSAT1, SPARCL1, PTP4A2,
PAN2, CXCL6, HS3ST1, ATP1A1, FEZ1, CST7, MFAP4, RAPSN, DSC2, CCL5, MTR, ZNF274, GSTM3, POU2AF1, CORO1A, PIN1, ATP5MC2, C1QB, B3GNT1, TGFBR3, TMX4, MAGED2, CTSW, SH3BGRL, TP63,
SUCLG2, BACE2, SMAD3, TARP, MCUB, CXCL12, FSTL1, LIG1, HADHA, DIRAS3, KAZN, SLC39A8, G0S2, HAL, PLEK, KLK11, ISOC1, CALML5, ABHD6, CHTOP, TIMM9, TENT5C, MSN, RLIG1, RNASE1,
CRELD2, IGFBP4, ZW10, LY6D, CYP2B6, PTPN13, ELOVL6, ADAMTS1, AQP1, TSPYL5, THY1, IGF1, CTSG, AKR1B1, DPYSL3, ALCAM, SERPINE2, TBL1X, FABP7, NKG7, TXLNA, ANXA10, NUDT11, PIM2, KRT1,
DIPK1A, MZB1, MSMB, RAD23A, GZMK, PDE4D, ICAM2, SPRR1B, HCLS1, TOR3A, SMARCA1, IGSF3, SUV39H1, SPAG16, SLC37A4, DLK1, LPAR1, SCGB1A1, CDKN1B, KRT14, VAMP1, RFC5, SERPINB3, PRDX2, HBD,
DCXR, SMARCA4, TXNIP, TRIM14, SLC24A3, GLUL, UBE2J1, IGFBP6, C7, IARS2, CCDC47, ALDH5A1, SLC2A4RG, G3BP2, SERPINB4, ARG1, RHOA, CA12, BCL11B, PIK3C2B, TNFAIP6, CDH11, ARHGDIB, SMARCD2, SPCS3,
USP11, VCAM1, LMNB2, THYN1, EHHADH, WFS1, CPS1, LEPR, CCDC28B, FERMT2, PRKCA, CD81, R3HDM2, LRIG1, MACROD1, EXOSC7, FUBP1, RORA, G3BP1, ITK, NKX3-1, VWF, TNFAIP3, SDC1, MUC4,
PRKAR2A, SASH3, FLNC, RNASE2, NDNF, EIF4E, TECR, DCAF10, KANK2, SEC24D, MYBL1, SCUBE2, CIRBP, DPT, UTP18, ABCA5, SLAMF7, SLC7A8, CNPY3, DUSP4, TRHDE, CD38, LYZ, EPAS1, HSP90B2P
